Set: Nevirapine_SNU-1
Species: Homo sapiens
Database: Harmonizome dataset Tahoe Therapeutics Tahoe 100M Perturbation Atlas
Description: Nevirapine perturbation in SNU-1 cell line (Tahoe Therapeutics)
Set type: drug perturbation
Association: gene-drug perturbation associations by differential expression of gene following drug perturbation
Measurement: gene expression by RNA-seq

Increased expression (100):
- NFAT5 (nuclear factor of activated T cells 5)
- VCL (vinculin)
- RBM39 (RNA binding motif protein 39)
- RPL3 (ribosomal protein L3)
- PDE4D (phosphodiesterase 4D)
- TXNRD1 (thioredoxin reductase 1)
- EEF2 (eukaryotic translation elongation factor 2)
- TJP1 (tight junction protein 1)
- HSPA5 (heat shock protein family A (Hsp70) member 5)
- EML4 (EMAP like 4)
- ADAM10 (ADAM metallopeptidase domain 10)
- WAC (WW domain containing adaptor with coiled-coil)
- ZFAND3 (zinc finger AN1-type containing 3)
- ANKRD11 (ankyrin repeat domain 11)
- HSP90AB1 (heat shock protein 90 alpha family class B member 1)
- STAT1 (signal transducer and activator of transcription 1)
- TBL1XR1 (TBL1X/Y related 1)
- NAMPT (nicotinamide phosphoribosyltransferase)
- PKM (pyruvate kinase M1/2)
- EEF1A1 (eukaryotic translation elongation factor 1 alpha 1)
- ADAM9 (ADAM metallopeptidase domain 9)
- PDGFC (platelet derived growth factor C)
- RTN4 (reticulon 4)
- TFG (trafficking from ER to golgi regulator)
- KDM3A (lysine demethylase 3A)
- NCKAP1 (NCK associated protein 1)
- PCBP2 (poly(rC) binding protein 2)
- GOLGA4 (golgin A4)
- GSK3B (glycogen synthase kinase 3 beta)
- DSCAM (DS cell adhesion molecule)
- SSBP2 (single stranded DNA binding protein 2)
- PYGB (glycogen phosphorylase B)
- PRRC2C (proline rich coiled-coil 2C)
- PPP2R2A (protein phosphatase 2 regulatory subunit Balpha)
- NUP58 (nucleoporin 58)
- ZNF292 (zinc finger protein 292)
- CTNNA1 (catenin alpha 1)
- KMT2E (lysine methyltransferase 2E (inactive))
- CRY1 (cryptochrome circadian regulator 1)
- KDM6A (lysine demethylase 6A)
- UBE2D3 (ubiquitin conjugating enzyme E2 D3)
- CCNL1 (cyclin L1)
- EIF4A2 (eukaryotic translation initiation factor 4A2)
- UBR5 (ubiquitin protein ligase E3 component n-recognin 5)
- PTBP2 (polypyrimidine tract binding protein 2)
- LOC112694756 (uncharaterized LOC112694756)
- MSI2 (musashi RNA binding protein 2)
- GNPDA1 (glucosamine-6-phosphate deaminase 1)
- CDC73 (cell division cycle 73)
- SYNCRIP (synaptotagmin binding cytoplasmic RNA interacting protein)
- ECT2 (epithelial cell transforming 2)
- WDR43 (WD repeat domain 43)
- PTK2 (protein tyrosine kinase 2)
- AHNAK (AHNAK nucleoprotein)
- LUC7L2 (LUC7 like 2, pre-mRNA splicing factor)
- HNRNPU (heterogeneous nuclear ribonucleoprotein U)
- ITGB1 (integrin subunit beta 1)
- DHX15 (DEAH-box helicase 15)
- EXOC6B (exocyst complex component 6B)
- MAP3K2 (mitogen-activated protein kinase kinase kinase 2)
- ARIH1 (ariadne RBR E3 ubiquitin protein ligase 1)
- ERO1A (endoplasmic reticulum oxidoreductase 1 alpha)
- EGFR (epidermal growth factor receptor)
- HNRNPD (heterogeneous nuclear ribonucleoprotein D)
- QKI (QKI, KH domain containing RNA binding)
- COG5 (component of oligomeric golgi complex 5)
- FNDC3B (fibronectin type III domain containing 3B)
- YAP1 (Yes1 associated transcriptional regulator)
- HDLBP (high density lipoprotein binding protein)
- STRN3 (striatin 3)
- CSDE1 (cold shock domain containing E1)
- PUM2 (pumilio RNA binding family member 2)
- PARD3 (par-3 family cell polarity regulator)
- UBC (ubiquitin C)
- PGK1 (phosphoglycerate kinase 1)
- SPRED2 (sprouty related EVH1 domain containing 2)
- NBAS (NBAS subunit of NRZ tethering complex)
- EZR (ezrin)
- FAM91A1 (family with sequence similarity 91 member A1)
- RERE (arginine-glutamic acid dipeptide repeats)
- PPP3CA (protein phosphatase 3 catalytic subunit alpha)
- ACTR3 (actin related protein 3)
- PIWIL1 (piwi like RNA-mediated gene silencing 1)
- HDAC9 (histone deacetylase 9)
- MKLN1 (muskelin 1)
- MATR3 (matrin 3)
- ZNF644 (zinc finger protein 644)
- FLNB (filamin B)
- ANKRD17 (ankyrin repeat domain 17)
- KMT2C (lysine methyltransferase 2C)
- SRRM2 (serine/arginine repetitive matrix 2)
- PHC3 (polyhomeotic homolog 3)
- PLEKHB2 (pleckstrin homology domain containing B2)
- RHEB (Ras homolog, mTORC1 binding)
- FXR1 (FMR1 autosomal homolog 1)
- CALU (calumenin)
- RHOA (ras homolog family member A)
- APP (amyloid beta precursor protein)
- BIRC6 (baculoviral IAP repeat containing 6)
- NPM1 (nucleophosmin 1)

Decreased expression (100):
- PTMA (prothymosin alpha)
- B3GALT1 (beta-1,3-galactosyltransferase 1)
- RPS8 (ribosomal protein S8)
- TPT1 (tumor protein, translationally-controlled 1)
- PFN1 (profilin 1)
- RPL35A (ribosomal protein L35a)
- HSP90AA1 (heat shock protein 90 alpha family class A member 1)
- RPS6 (ribosomal protein S6)
- RPLP2 (ribosomal protein lateral stalk subunit P2)
- BMP10 (bone morphogenetic protein 10)
- RPL7A (ribosomal protein L7a)
- CPED1 (cadherin like and PC-esterase domain containing 1)
- RPLP1 (ribosomal protein lateral stalk subunit P1)
- RBMS3 (RNA binding motif single stranded interacting protein 3)
- RPL37A (ribosomal protein L37a)
- RPL31 (ribosomal protein L31)
- CITED2 (Cbp/p300 interacting transactivator with ED-rich tail 2)
- RPL26 (ribosomal protein L26)
- GAPDH (glyceraldehyde-3-phosphate dehydrogenase)
- RPL36 (ribosomal protein L36)
- RPS13 (ribosomal protein S13)
- RPL34 (ribosomal protein L34)
- DLG1 (discs large MAGUK scaffold protein 1)
- RPL9 (ribosomal protein L9)
- SMC4 (structural maintenance of chromosomes 4)
- TMSB10 (thymosin beta 10)
- RPS19 (ribosomal protein S19)
- RACK1 (receptor for activated C kinase 1)
- FTL (ferritin light chain)
- SLC1A3 (solute carrier family 1 member 3)
- HSPB1 (heat shock protein family B (small) member 1)
- RPS21 (ribosomal protein S21)
- SDK1 (sidekick cell adhesion molecule 1)
- ACTG1 (actin gamma 1)
- DIAPH3 (diaphanous related formin 3)
- RPS3 (ribosomal protein S3)
- RPS27A (ribosomal protein S27a)
- RPS12 (ribosomal protein S12)
- S100A9 (S100 calcium binding protein A9)
- RFC3 (replication factor C subunit 3)
- TM4SF1 (transmembrane 4 L six family member 1)
- RPS27 (ribosomal protein S27)
- HJURP (Holliday junction recognition protein)
- RPL18 (ribosomal protein L18)
- NAV2 (neuron navigator 2)
- RPL23 (ribosomal protein L23)
- RPL28 (ribosomal protein L28)
- RPS17 (ribosomal protein S17)
- TOP2A (DNA topoisomerase II alpha)
- RPS16 (ribosomal protein S16)
- RPL12 (ribosomal protein L12)
- RPS29 (ribosomal protein S29)
- MKI67 (marker of proliferation Ki-67)
- GBE1 (1,4-alpha-glucan branching enzyme 1)
- SPRY1 (sprouty RTK signaling antagonist 1)
- HMGA1 (high mobility group AT-hook 1)
- CENPE (centromere protein E)
- MT2A (metallothionein 2A)
- RPL19 (ribosomal protein L19)
- BZW2 (basic leucine zipper and W2 domains 2)
- RPS25 (ribosomal protein S25)
- INTS6 (integrator complex subunit 6)
- NACA (nascent polypeptide associated complex subunit alpha)
- RPLP0 (ribosomal protein lateral stalk subunit P0)
- LOC102724023 (glutamine amidotransferase class 1 domain containing 3B)
- CENPF (centromere protein F)
- CACNB4 (calcium voltage-gated channel auxiliary subunit beta 4)
- MYO5A (myosin VA)
- RPL30 (ribosomal protein L30)
- GALNT5 (polypeptide N-acetylgalactosaminyltransferase 5)
- RPL36A (ribosomal protein L36a)
- ANKRD36B (ankyrin repeat domain 36B)
- RPS24 (ribosomal protein S24)
- TBCA (tubulin folding cofactor A)
- ANKRD12 (ankyrin repeat domain 12)
- ARL4C (ARF like GTPase 4C)
- UQCRB (ubiquinol-cytochrome c reductase binding protein)
- RPL17-C18orf32 (RPL17-C18orf32 readthrough)
- BCOR (BCL6 corepressor)
- COX4I1 (cytochrome c oxidase subunit 4I1)
- ESF1 (ESF1 nucleolar pre-rRNA processing protein)
- ALDH1A2 (aldehyde dehydrogenase 1 family member A2)
- RPL5 (ribosomal protein L5)
- RPL32 (ribosomal protein L32)
- CALM1 (calmodulin 1)
- COXFA4 (cytochrome c oxidase associated subunit FA4)
- PSMA7 (proteasome 20S subunit alpha 7)
- RPS23 (ribosomal protein S23)
- RPL35 (ribosomal protein L35)
- RPL21 (ribosomal protein L21)
- RPL27 (ribosomal protein L27)
- RPS14 (ribosomal protein S14)
- AEBP2 (AE binding protein 2)
- HILPDA (hypoxia inducible lipid droplet associated)
- EMP3 (epithelial membrane protein 3 (MAM blood group))
- MRPS6 (mitochondrial ribosomal protein S6)
- RRM2 (ribonucleotide reductase regulatory subunit M2)
- ARMH4 (armadillo like helical domain containing 4)
- S100A4 (S100 calcium binding protein A4)
- PRUNE2 (prune homolog 2 with BCH domain)
